Organism: Homo sapiens
Source: Harmonizome dataset LINCS L1000 CMAP Signatures of Differentially Expressed Genes for Small Molecules
Set type: small molecule perturbation
Association: gene-small molecule associations by differential expression of gene following small molecule perturbation
Measurement: gene expression by L1000 assay

Increased expression (37):
SLC7A5, DDIT4, TFAP2A, SFN, SERPINB2, ACKR3, CCDC92, CD9, SQLE, NDRG1, IGHM, FADS1, ALDH2, STC1, ISG20, HCAR3, DPYSL2, FBN2, BNIP3, IGFBP3, TUBA1A, H1-0, KRT14, CCL20, TUBB2A,
ALDOC, IL1B, HOPX, MAP1B, HMGCS1, DKK3, FERMT2, G0S2, CEACAM6, 1060P11.3, IGL, AXIN1

Decreased expression (7):
EDNRB PDLIM5 CPVL HOXC6 RRS1 CDC25A COL3A1

Gene list: BRD-K19410523_6-[4-(7-chloroquinolin-4-yl)piperazin-1-yl]-3-cyclohexylpyrimidine-2,4(1H,3H)-dione_PC3_24.0_h_10.0_um
